papaverine-1755
Homo sapiens, Harmonizome dataset CMAP Signatures of Differentially Expressed Genes for Small Molecules

Set type: small molecule perturbation
Association: gene-small molecule associations by differential expression of gene following small molecule perturbation
Measurement: gene expression by microarray

Increased expression (99):
- ACOX3 (acyl-CoA oxidase 3, pristanoyl)
- ADORA1 (adenosine A1 receptor)
- ANAPC2 (anaphase promoting complex subunit 2)
- ARHGAP32 (Rho GTPase activating protein 32)
- ARL4C (ARF like GTPase 4C)
- ARRB2 (arrestin beta 2)
- ASAH1 (N-acylsphingosine amidohydrolase 1)
- ASB13 (ankyrin repeat and SOCS box containing 13)
- ATP1B3 (ATPase Na+/K+ transporting subunit beta 3)
- AXL (AXL receptor tyrosine kinase)
- BEX1 (brain expressed X-linked 1)
- BMP6 (bone morphogenetic protein 6)
- C11orf71 (chromosome 11 open reading frame 71)
- CACFD1 (calcium channel flower domain containing 1)
- CD38 (CD38 molecule)
- CEP164 (centrosomal protein 164)
- CFLAR (CASP8 and FADD like apoptosis regulator)
- CNPPD1 (cyclin Pas1/PHO80 domain containing 1)
- CNTFR (ciliary neurotrophic factor receptor)
- CREM (cAMP responsive element modulator)
- CSNK1D (casein kinase 1 delta)
- DNASE1L1 (deoxyribonuclease 1 like 1)
- DOCK4 (dedicator of cytokinesis 4)
- DST (dystonin)
- DUSP4 (dual specificity phosphatase 4)
- ELF4 (E74 like ETS transcription factor 4)
- EMD (emerin)
- ENTPD1 (ectonucleoside triphosphate diphosphohydrolase 1)
- FLRT2 (fibronectin leucine rich transmembrane protein 2)
- FNBP1 (formin binding protein 1)
- FTH1 (ferritin heavy chain 1)
- FTH1P5 (ferritin heavy chain 1 pseudogene 5)
- FUCA1 (alpha-L-fucosidase 1)
- FUZ (fuzzy planar cell polarity protein)
- GAB2 (GRB2 associated binding protein 2)
- GABARAPL1 (GABA type A receptor associated protein like 1)
- GNG11 (G protein subunit gamma 11)
- GNG7 (G protein subunit gamma 7)
- H2BC12 (H2B clustered histone 12)
- H2BC5 (H2B clustered histone 5)
- HECTD3 (HECT domain E3 ubiquitin protein ligase 3)
- HOMER1 (homer scaffold protein 1)
- IFITM3 (interferon induced transmembrane protein 3)
- KIFC3 (kinesin family member C3)
- KLHL21 (kelch like family member 21)
- KYNU (kynureninase)
- LILRB3 (leukocyte immunoglobulin like receptor B3)
- LMTK1 (lemur tail kinase 1)
- LPCAT1 (lysophosphatidylcholine acyltransferase 1)
- LUZP1 (leucine zipper protein 1)
- MAGED2 (MAGE family member D2)
- MAP4K4 (mitogen-activated protein kinase kinase kinase kinase 4)
- MCTP2 (multiple C2 and transmembrane domain containing 2)
- MPPE1 (metallophosphoesterase 1)
- MT1E (metallothionein 1E)
- MT1H (metallothionein 1H)
- MT2A (metallothionein 2A)
- MX2 (MX dynamin like GTPase 2)
- MYL10 (myosin light chain 10)
- NQO2 (N-ribosyldihydronicotinamide:quinone dehydrogenase 2)
- NR4A2 (nuclear receptor subfamily 4 group A member 2)
- NR4A3 (nuclear receptor subfamily 4 group A member 3)
- NSD3 (nuclear receptor binding SET domain protein 3)
- OGFR (opioid growth factor receptor)
- OLR1 (oxidized low density lipoprotein receptor 1)
- PALM (paralemmin)
- PARG (poly(ADP-ribose) glycohydrolase)
- PDE4B (phosphodiesterase 4B)
- PLCB1 (phospholipase C beta 1)
- PLSCR1 (phospholipid scramblase 1)
- PPP2R1B (protein phosphatase 2 scaffold subunit Abeta)
- QDPR (quinoid dihydropteridine reductase)
- RBMS3 (RNA binding motif single stranded interacting protein 3)
- RFNG (RFNG O-fucosylpeptide 3-beta-N-acetylglucosaminyltransferase)
- RITA1 (RBPJ interacting and tubulin associated 1)
- SAG (S-antigen visual arrestin)
- SAT1 (spermidine/spermine N1-acetyltransferase 1)
- SATB1 (SATB homeobox 1)
- SDC2 (syndecan 2)
- SGPL1 (sphingosine-1-phosphate lyase 1)
- SH3BP5 (SH3 domain binding protein 5)
- SHFL (shiftless antiviral inhibitor of ribosomal frameshifting)
- SIPA1L1 (signal induced proliferation associated 1 like 1)
- SLC26A2 (solute carrier family 26 member 2)
- SLC28A1 (solute carrier family 28 member 1)
- SMG5 (SMG5 nonsense mediated mRNA decay factor)
- SPDEF (SAM pointed domain containing ETS transcription factor)
- SSBP2 (single stranded DNA binding protein 2)
- STAT1 (signal transducer and activator of transcription 1)
- TBX6 (T-box transcription factor 6)
- THBS1 (thrombospondin 1)
- THBS4 (thrombospondin 4)
- TMEM94 (transmembrane protein 94)
- TNFRSF21 (TNF receptor superfamily member 21)
- TNK1 (tyrosine kinase non receptor 1)
- USF2 (upstream transcription factor 2, c-fos interacting)
- WIPI1 (WD repeat domain, phosphoinositide interacting 1)
- WNT16 (Wnt family member 16)
- YIPF2 (Yip1 domain family member 2)

Decreased expression (100):
SLC17A9, ALAS1, MYLIP, SPP1, GARS1, P4HA1, CD14, NDRG1, TMEM45A, LACTB2, PFKP, CD302, BCL10, KDM3A, CISH, HSPA13, ATF3, ADM, NUP93, TRIM8, ZNF395, CHST12, DCPS, CXCL8, MLST8,
C3AR1, TXNIP, SLC38A1, MICB, KIF21B, PSTPIP2, LBR, GPRC5C, PTER, CHAC1, SUN2, F3, DNAJB6, GLRX5, TPBG, DPH2, SQLE, FUT4, CHSY1, EIF4EBP1, ADRB2, BIN2, AGPAT5, TNF, TMEM158,
PLCD1, CD69, SLC39A14, ENDOG, HCAR3, TOPORS, ATXN2, SLCO4A1, HSPB1, FAM216A, WDR12, IDI1, HMGCS1, MCRS1, PSAT1, CYTIP, RGS13, DDIT4, INSIG2, PARP16, CHST11, MSMO1, EPS8, PDGFC, HIRA,
BNIP3L, SPON2, SLC2A3, GADD45A, LTB, FCGR2B, ENO2, PIGN, SNAPC1, CD9, CCL2, MRTO4, RGS16, TRIB3, CLEC7A, CCDC47, LOC642236, INSIG1, DHCR24, PTGS2, ARID4A, EIF2S3, THOC6, RPL39L, BNIP3
